Set: Elagolix sodium_SW 1271
Species: Homo sapiens
Database: Harmonizome dataset Tahoe Therapeutics Tahoe 100M Perturbation Atlas
Description: Elagolix sodium perturbation in SW 1271 cell line (Tahoe Therapeutics)
Set type: drug perturbation
Association: gene-drug perturbation associations by differential expression of gene following drug perturbation
Measurement: gene expression by RNA-seq

Increased expression (100):
- INTS6 (integrator complex subunit 6)
- ZSWIM6 (zinc finger SWIM-type containing 6)
- HMGA2 (high mobility group AT-hook 2)
- SLC38A2 (solute carrier family 38 member 2)
- FNDC3B (fibronectin type III domain containing 3B)
- DST (dystonin)
- UACA (uveal autoantigen with coiled-coil domains and ankyrin repeats)
- CD55 (CD55 molecule (Cromer blood group))
- HERC4 (HECT and RLD domain containing E3 ubiquitin protein ligase 4)
- ACTG1 (actin gamma 1)
- JAK1 (Janus kinase 1)
- PRR16 (proline rich 16)
- SLCO4A1 (solute carrier organic anion transporter family member 4A1)
- RUNX1 (RUNX family transcription factor 1)
- POTEF (POTE ankyrin domain family member F)
- UTRN (utrophin)
- MPRIP (myosin phosphatase Rho interacting protein)
- CEMIP2 (cell migration inducing hyaluronidase 2)
- RNF213 (ring finger protein 213)
- ITGB4 (integrin subunit beta 4)
- EXT1 (exostosin glycosyltransferase 1)
- LOC112694756 (uncharaterized LOC112694756)
- KLHL29 (kelch like family member 29)
- PRKCA (protein kinase C alpha)
- TLE4 (TLE family member 4, transcriptional corepressor)
- BICD1 (BICD cargo adaptor 1)
- ACTN1 (actinin alpha 1)
- ZC3HAV1 (zinc finger CCCH-type containing, antiviral 1)
- SQSTM1 (sequestosome 1)
- NCOR2 (nuclear receptor corepressor 2)
- SMAD3 (SMAD family member 3)
- SRRM2 (serine/arginine repetitive matrix 2)
- DOCK9 (dedicator of cytokinesis 9)
- AKAP12 (A-kinase anchoring protein 12)
- FLNA (filamin A)
- EGFR (epidermal growth factor receptor)
- MAP4K4 (mitogen-activated protein kinase kinase kinase kinase 4)
- FARS2 (phenylalanyl-tRNA synthetase 2, mitochondrial)
- HDAC9 (histone deacetylase 9)
- NAV2 (neuron navigator 2)
- DCBLD2 (discoidin, CUB and LCCL domain containing 2)
- RNF130 (ring finger protein 130)
- ALS2 (alsin Rho guanine nucleotide exchange factor ALS2)
- ANKRD11 (ankyrin repeat domain 11)
- SKI (SKI proto-oncogene)
- SKIL (SKI like proto-oncogene)
- LPP (LIM domain containing preferred translocation partner in lipoma)
- LAMC1 (laminin subunit gamma 1)
- SLC4A7 (solute carrier family 4 member 7)
- WWOX (WW domain containing oxidoreductase)
- SHPRH (SNF2 histone linker PHD RING helicase)
- SAMD4A (sterile alpha motif domain containing 4A)
- ANGPTL4 (angiopoietin like 4)
- SASH1 (SAM and SH3 domain containing 1)
- SERPINE1 (serpin family E member 1)
- RNF217 (ring finger protein 217)
- RHOBTB3 (Rho related BTB domain containing 3)
- HPCAL1 (hippocalcin like 1)
- TNRC6A (trinucleotide repeat containing adaptor 6A)
- LAMA5 (laminin subunit alpha 5)
- IMMP2L (inner mitochondrial membrane peptidase subunit 2)
- LOC102724023 (glutamine amidotransferase class 1 domain containing 3B)
- TRAM2 (translocation associated membrane protein 2)
- NALF1 (NALCN channel auxiliary factor 1)
- HIVEP2 (HIVEP zinc finger 2)
- CCDC88A (coiled-coil and HOOK domain protein 88A)
- MED13L (mediator complex subunit 13L)
- CPEB4 (cytoplasmic polyadenylation element binding protein 4)
- PAG1 (phosphoprotein membrane anchor with glycosphingolipid microdomains 1)
- PPFIBP1 (PPFIB scaffold protein 1)
- HSPA8 (heat shock protein family A (Hsp70) member 8)
- SMURF2 (SMAD specific E3 ubiquitin protein ligase 2)
- UBE2H (ubiquitin conjugating enzyme E2 H)
- EZR (ezrin)
- BNIP3L (BCL2 interacting protein 3 like)
- JUN (Jun proto-oncogene, AP-1 transcription factor subunit)
- PLEC (plectin)
- IRF1 (interferon regulatory factor 1)
- C2CD3 (C2 domain containing 3 centriole elongation regulator)
- AREG (amphiregulin)
- TIMP2 (TIMP metallopeptidase inhibitor 2)
- DDX5 (DEAD-box helicase 5)
- HUWE1 (HECT, UBA and WWE domain containing E3 ubiquitin protein ligase 1)
- ATG10 (autophagy related 10)
- VEGFA (vascular endothelial growth factor A)
- ARID1A (AT-rich interaction domain 1A)
- CALM1 (calmodulin 1)
- WDR27 (WD repeat domain 27)
- SDCCAG8 (SHH signaling and ciliogenesis regulator SDCCAG8)
- DOCK4 (dedicator of cytokinesis 4)
- TPI1 (triosephosphate isomerase 1)
- RNASE12 (ribonuclease A family member 12 (inactive))
- PCED1B (PC-esterase domain containing 1B)
- EXOC4 (exocyst complex component 4)
- ENO2 (enolase 2)
- MYOF (myoferlin)
- TRIP11 (thyroid hormone receptor interactor 11)
- TAGLN2 (transgelin 2)
- NR4A3 (nuclear receptor subfamily 4 group A member 3)
- DNAJC5 (DnaJ heat shock protein family (Hsp40) member C5)

Decreased expression (100):
GAPDH RBM39 VIM PTMA DSCAM TMSB10 TAF1D LDHA SMYD3 GOLGA4 ANKRD28 DEK SETD5 SOD2 CANX HNRNPU HSP90B1 TXNRD1 BIRC2 WAC ERC2 ECT2 TBC1D5 TPT1 ELL2
HSPA5 NUCKS1 ITGB1 TMEM123 SMC4 DNER ZNF292 P4HA1 LRRFIP2 WSB1 NCAPD2 BIRC6 PHLDB2 NAMPT RDX PPFIA1 COPB1 MAP3K2 RPL4 RAB1A ZFAND3 PLEKHB2 TPM4 OSMR PHF20
NIPBL FER RPL35A CUL3 SREK1 AP2B1 NUP58 RBPJ MATR3 NKTR HILPDA VPS13A RPL23 JMJD1C PPP2CA TENT2 HSP90AA1 IGF2BP2 IARS1 PAN3 RPL12 ANLN ERRFI1 BDP1 UQCC1
PARD3 NCEH1 PAPOLA POLR2A IER3 KIF5B CEP95 FAF2 TCERG1 FUS AK1 LUC7L3 IFIH1 CLTC PGK1 CBL SPAG9 CENPF TRIO KIAA1328 CEP295 ARID4B RPL30 AKAP10 SDC4
